Oligodendrocyte Gene Module From Human Brain PMID20616000
Homo sapiens, Enrichr library HDSigDB Human 2021

Study: PMID:20616000
Set type: gene signatures collected for Huntington's disease research
Resource: https://www.hdinhd.org/

Genes (595):
AASS ABCA2 ABCA8 ABHD17B ABHD6 ABL1 ACSL1 ACTL6A ADARB2 ADIPOR2 AGK AGO2 AGPAT4 AHR ALCAM AMD1 AMOTL2 AMPD3 ANAPC5 ANGPTL2 ANKRD40 ANP32B AOPEP AP3S1 APIP
APLP1 APOD ARAP1 ARAP2 ARHGAP1 ARHGAP22 ARHGEF10 ARHGEF9 ARID4B ASPA ATG14 ATG3 ATP10B BACE1 BCAS1 BEST1 BIN1 BRD3 BRINP1 C1GALT1 C8orf44-SGK3 CA14 CA2 CACNB2 CAPN3
CAVIN1 CBFB CBR1 CCDC88A CCNE2 CCP110 CD22 CD55 CD9 CDC42EP1 CDH19 CDH4 CDK18 CDK19 CDKN1C CDKN2C CDR2L CELF2 CEP85 CERS2 CERS6 CETN3 CHD1L CHD5 CHD7
CHMP3 CHST3 CHURC1-FNTB CIAO2B CLASP2 CLCA4 CLCN3 CLDN11 CLDND1 CLIC4 CLMN CLN8 CNDP2 CNP CNTN2 COBL COL4A5 COL9A2 COL9A3 COLGALT2 COMT CORO1B CPM CPOX CPQ
CREB3L2 CREB5 CRTC3 CRYAB CRYBG3 CSE1L CSRP1 CTNNA1 CYB5R2 CYP27A1 CYTH1 DAAM2 DAD1 DAPK1 DAZAP2 DCAF6 DDR1 DDX39A DENND5A DGKB DHCR24 DHCR7 DICER1 DIPK1A DLG1
DNAH17 DNAJB2 DNM2 DOCK1 DOCK10 DOHH DPYD DPYSL2 DST DYNC1I2 DYNC1LI2 DYSF DZIP1 EDIL3 EEF1D EFCAB14 EFHD1 EFNA1 EFS ELL2 ELOVL1 ELOVL5 EMC2 EML3 ENDOD1
ENPP2 ENPP4 EPN2 ERBB3 ERI2 ERMP1 EVI2A FA2H FAIM FAM13C FAM171A1 FAXDC2 FBXL7 FBXO7 FCHO1 FEZ1 FGF1 FGFR2 FIS1 FNBP1 FNTA FNTB FOLH1 FOLH1B FOXN2
FRMD4B FRYL FTH1 FUT8 FZD5 GAB1 GAB2 GAB4 GABRB1 GAL3ST1 GALC GALNT6 GALNT7 GARRE1 GAS1 GCA GCLC GDI2 GGCT GJB1 GLTP GM2A GNAI1 GOLGA7 GPM6B
GPR37 GPRC5B GPSM2 GREM1 GRHPR GRIA2 GRM3 GSN GTF2B H2AC4 H2AC8 HADHA HAPLN2 HEG1 HIP1 HIPK2 HMGXB4 HNRNPH3 HOXD1 HPF1 HPS5 HSD17B3 HSD17B4 HSPA2 HTATIP2
IFIT2 IFNGR1 IFT88 IL1RAPL1 INPP1 INTS13 IPO13 IQGAP1 IST1 ITGA2 ITGB1 IVNS1ABP JADE3 JAM3 JPT2 JUP KCNJ10 KCNJ2 KDSR KIAA0930 KIF13B KIF1C KIF3C KIF5B KLHL21
KLHL29 KLK6 KMT5B KRCC1 KSR1 LACTB2 LAMP1 LAMP2 LANCL1 LARP6 LBR LDB3 LDLRAD4 LDLRAP1 LGALS3BP LGI1 LGR5 LHPP LIMCH1 LIPA LIPE LITAF LMBRD1 LMTK1 LPAR1
LPGAT1 LRP2 LRRC1 LRRC8D LSS LTN1 MAG MAL MAN2A1 MAN2A2 MAP4 MAP4K4 MAP4K5 MAP6D1 MAP7 MAP7D1 MARCHF8 MARCKSL1 MBP MCM5 MCM7 MEG3 MEIS1 MFAP3L MICALL1
MID1IP1 MIS12 MKLN1 MOB3B MOBP MOG MON2 MOSPD2 MPP2 MPST MRPL48 MSH6 MTDH MTMR2 MTRR MTSS1 MTUS1 MVB12B MYBL1 MYLIP MYLK MYO1D MYO6 MYO9B MYOT
MYRF NACAD NASP NCAM1 NCBP3 NDE1 NDRG1 NDUFS7 NEK3 NEO1 NFASC NINJ2 NKX2-2 NOL4 NPC1 OAZ1 OCRL OLIG2 OMG OSBPL1A OSBPL9 P2RX7 PACC1 PACS2 PADI2
PAIP2B PAK3 PAPSS1 PAQR4 PAQR6 PARP4 PCBP4 PCCB PCDH9 PCSK6 PDE8A PHACTR4 PHC2 PHF2 PHGDH PHLDA3 PHLDB1 PHLPP1 PIAS1 PIEZO2 PIK3C2B PIP4K2A PIR PKP4 PLA2G4C
PLAAT3 PLCL1 PLD1 PLEKHA5 PLEKHB1 PLEKHG3 PLLP PLOD3 PLP1 PLPP1 PLPP2 PLS3 PLXNB1 PLXNB3 PLXND1 PMP22 PMS2 POGK POLR2G PPM1D PRDX1 PRKCI PRKCQ PRKCSH PRMT3
PRR5L PRR7 PRRG1 PRUNE2 PSEN1 PSRC1 PTBP1 PTGDS PTK2 PTMA PTP4A2 PTPRD PTPRK PURA QDPR QKI RAB33A RAB9A RAF1 RAI14 RALY RAPGEF3 RAPGEF5 RASGRP3 RASSF2
RBPJ RDX RETREG1 RHOA RHOBTB1 RHOG RIOK3 RNASE1 RNF103-CHMP3 RNF125 RNF13 RNF130 RNF141 RNF144A RNH1 RNMT ROGDI RRBP1 RTF2 S100B S100PBP SALL1 SAR1B SATB2 SCAMP4
SCARB1 SCARB2 SCD SEC14L5 SECISBP2L SELENOP SEMA3B SEMA4C SEMA4D SEMA6A SEPTIN10 SEPTIN4 SEPTIN8 SERPINB6 SF3B1 SGCB SGCE SGK1 SGK3 SH3BP4 SH3TC2 SHANK2 SHB SHTN1 SIDT2
SIRT2 SLC11A2 SLC12A2 SLC25A13 SLC31A2 SLC35A5 SLC35D2 SLC38A2 SLC48A1 SLCO1A2 SLCO3A1 SLF2 SLIT1 SLITRK3 SLTM SMARCA5 SMC1A SNX1 SNX6 SORT1 SOS2 SOX10 SPACDR SPATA6 SPOCK3
SPP1 SPTLC2 SRP54 SSNA1 ST18 STAMBP STK3 STK39 SUN2 SYNE3 SYNGR2 SYNJ2 SYPL1 SYT17 TALDO1 TAX1BP3 TBC1D12 TBCB TCF12 TCFL5 TESK2 TF TFEB TGFA TGFB3
THBS2 TIAL1 TJAP1 TJP1 TLE4 TMBIM1 TMC6 TMCC2 TMEM144 TMEM165 TMEM258 TMEM260 TMEM41B TMEM59 TMEM63A TMEM87A TNS1 TPD52L2 TPPP3 TRAM1 TRANK1 TRMT13 TSPAN15 TSPAN7 TSPAN8
TSPOAP1 TTF1 TTLL7 TUBB3 TUG1 TYMS UGT8 UPF1 UPF3A USP16 USP47 UXT VAMP3 VDAC3 VEZF1 VKORC1 VPS54 VRK2 WASHC5 WDR83OS WHRN WIPF1 WNK1 WSB1 WSCD1
YWHAH YY1 ZC3H11A ZC3H11B ZC3H13 ZCCHC24 ZDHHC11 ZDHHC11B ZFYVE16 ZKSCAN1 ZNF12 ZNF146 ZNF24 ZNF274 ZNF281 ZNF292 ZNF395 ZNF451 ZNF536 ZNF652
